Silenced gene: PRIMPOL
Species: Homo sapiens
Database: CM4AI KOLF21J CRISPRi Gene Perturbation Atlas, Harmonizome

Up-regulated genes (242):
KRTAP13-4, FOXD1, ABCA9, TPTE, SLX1B, FPR3, CTRB1, SHH, TBC1D4, NKX1-2, AMBN, GATA4, SULT2A1, VCX3A, HIPK4, ARHGEF38, DNAAF6, ZNF836, OXER1, LSP1, PTH, FCAR, PLCXD3, SRL, PRRT1B,
LIX1, SLC22A16, MCHR1, GABRA1, LGALS12, CLDN2, OXGR1, SARAF, SLC5A9, PBOV1, HHIPL2, H1-4, UCP1, DES, SPDYE4, ANKRD34A, RBMS3, DCDC2C, PMAIP1, SEC22A, OCSTAMP, KLHL1, TAS1R1, HTR1B, ADRB2,
HHEX, GDAP1, LRRC24, ZDHHC6, RTP1, CDH22, TMEM89, TEKT1, PNMA6F, GNRHR, SPATA25, HRG, SLITRK1, ZC3H11D, GYS2, ABCA8, ENTREP1, FABP9, IL2RB, ISM2, KCNC2, SLC38A8, ZFAND5, H2BC3, SPI1,
TOMM20L, MEIKIN, GPR12, PACSIN2, VAX1, IGFL3, WEE2, ANGPTL1, BAD, TAS2R19, C10orf67, EPGN, TTC24, OLFML1, SAMD7, LHX1, SGCG, PLIN1, SPMIP3, SH2D6, LOXHD1, LYPD5, DYNAP, TUBA3E, DMRT1,
ASPA, TACC2, ASB5, STEAP1B, CHI3L1, PTEN, EFNA1, HEBP1, FBXO40, MUC1, KCNS1, RNASE6, ACE2, CXCR4, POF1B, PRR11, ALOXE3, CTSF, DMBX1, CPA1, TCF21, DESI2, PLN, GABRA4, HOXC11,
OTP, BCO1, WFDC13, IFIT2, PAX5, KCNA6, ITGA10, ZAR1L, PCDHGA12, TLR5, JUN, RNASE11, TMPRSS11A, OR52A5, LRRC25, SEC14L1, SPDYE6, PADI1, DQX1, DEFB134, SPINK4, SLC18A3, ADRA1A, ARG1, TRIM50,
EPN2, MEIG1, OPRK1, PRSS50, HPX, GMFG, CYP27B1, CCDC27, PPA1, DENR, S100P, MAJIN, KDM6B, ASIP, PIGZ, CARD16, CDKN2B, MGAT5, WSCD1, TBX20, GSC, RNF216, LRRC74A, LRRC38, BTNL3,
IL17B, TBC1D26, AQP1, LTB, TARS1, SAMD11, BHLHA9, CARD9, ART4, CXCL2, TMIGD1, TBATA, C10orf90, FAIM2, IFIH1, ANTXRL, SCARA3, SAC3D1, LPAR5, DHX16, GYPB, TAC1, SLC2A5, TBX3, FAM181B,
MBTPS1, CHAC1, CTXN2, SLC7A9, ADGRF5, CACNA2D1, DICER1, MUSK, IL4, SSMEM1, S100A3, XAF1, TEX48, ERVV-2, DEFB108B, DHRS9, GDI1, ZNF735, GPR6, SPINK13, ACOX1, WFDC11, FRK, C1GALT1C1L, HEPHL1,
NR4A3, BSND, IQGAP2, SCRT2, CHRNB3, FKBP1C, FAM228A, TTC9B, PCDH12, AKNAD1, DAW1, SDSL, LRRC32, PASD1, DMRTB1, UBXN7, CARD18
